Organism: Homo sapiens
Source: Enrichr library LINCS L1000 Chem Pert
Set type: genes differentially expressed after treatment with a drug or compound
Resource: https://clue.io/

Up-regulated or higher (142):
ABCG1, ABLIM1, AHNAK, AKT3, ALCAM, AMIGO2, ANXA4, ANXA5, APLP2, ATP9A, BEX1, BEX3, BRD2, BTG1, CAMLG, CAST, CAV1, CAVIN2, CCDC92, CD55, CDIPT, COL4A1, COL4A2, COL7A1, CREBL2,
CTSB, CUX1, DCLK1, DDX17, DOCK9, DUSP4, EFEMP1, EIF4B, ESD, FABP4, FAXDC2, FBN1, FLNB, FN1, FOSB, FOXO4, GABARAPL1, GADD45B, GALNT11, GOLGA8A, GOLGA8B, GOLGB1, GPER1, GRN, GSE1,
HBP1, HEBP1, HGSNAT, HLA-DPA1, HLA-E, HSD17B11, IFI6, IGBP1, IGFBP7, IRS1, ITGA3, ITGAV, ITPR3, KIZ, KRT7, KRT8, LAMB1, LDOC1, LETMD1, LGALS8, LOXL2, LTA4H, LTBP3, LXN, MAFF,
MAGED2, MAN2A1, MAOA, MET, MINDY1, MTMR11, MX2, MYO6, MYOF, MZF1, N4BP2L2, NBR1, NEDD9, NINL, NNMT, NOP53, NPEPL1, NPIPA1, NT5E, OGT, P4HTM, PAWR, PBXIP1, PCMTD2, PIK3IP1,
PLS3, PODXL, POLR1D, POSTN, PROS1, PSAP, QPCT, R3HDM4, RALGDS, RASGRP1, RPL28, RPL31, RSRP1, SAT1, SERPINE1, SFTPA2, SFTPB, SIDT2, SMAD3, SNHG32, SOX4, SPOCK1, STX1A, SULF1, TCEA2,
TCF25, TFF1, TFPI, TIMP1, TIMP3, TIPARP, TNKS, TPM1, TPP1, TRIM8, TXNIP, VAT1, VWF, WNK1, YPEL5, ZNF185, ZNF277

Down-regulated or lower (129):
MAL GINS3 PSAT1 MCM4 ASF1B NEK2 SRM FEN1 CCNA2 CENPU TARP MYBL2 DBI IL13RA2 NDC1 YKT6 CSRP2 LMO4 C7 DSC2 MAPK13 MRPL35 MEIS2 RFC2 PRIM1
MAD2L1 TRIP13 EIF4EBP1 DBF4 FKBP14 LMNB1 MCM10 CDC45 RAD51C RPA3 CEACAM1 PDE4B CDC25A NIBAN1 SLPI SLC7A11 CDKN3 HAT1 DHCR24 TFRC DSCC1 AURKA SPC25 CDC6 ATAD2
BRCA1 IDI1 KAZN GINS1 KIF14 GINS2 PITX1 SFN NEIL3 RRM2 IL1RN PROM1 OIP5 KRT5 KRT13 CDK1 CSTA LCN2 ORC6 BUB1 CXCL14 IGHM BIRC5 MCM5 HMGCS1
DTL SCGB1D2 PLK4 CDC7 TIPIN PRKCB SNRNP25 FABP7 PMAIP1 MARS1 MALL CCP110 LTF SKP2 LEF1 WT1 PSPH PLP1 ALOX5 PTGDS VRK1 PBK CXCL1 CDC20 KRT4
LRIG1 POLE2 S100A8 STRA13 DHFR CCND3 RANBP1 UCHL5 PHGDH TK1 SHCBP1 CA2 TUBG1 RAD51 AK1 GPM6B RAD51AP1 ZWINT S100A9 NCAPG CDCA3 EXO1 CENPN GMNN ANP32E
ASNS TCL1A POLR3K FGFBP1

Gene set: LJP005 A549 24H-GSK-1059615-3.33
